Organism: Homo sapiens
Source: CM4AI KOLF21J CRISPRi Gene Perturbation Atlas, Harmonizome

Up-regulated genes (276):
ABCB11, ABCD2, ABTB2, ACKR5, ACVRL1, ADAM20, AGR2, AIPL1, ALLC, ALX3, AMH, ANKRD34A, APOBEC4, APOL3, APRT, AQP7, ARG2, ASAH2, BCHE, BMP3, BPGM, BSX, BUD23, C10orf90, C1orf87,
C20orf204, C5orf46, C6, C6orf58, CABCOCO1, CASQ1, CBX8, CCER2, CCL25, CD52, CDKN1A, CEP295NL, CEP68, CFP, CHI3L2, CHRM1, CIMIP6, CLDN23, CLEC12A, CLEC4C, CLEC6A, CMPK2, COLEC10, CORO1A, CPEB3,
CPNE9, CRYZL2P-SEC16B, CSDC2, CSNK2A1, CSNK2A3, CST1, CX3CL1, CXCL16, CYP2E1, CYP39A1, DCAF7, DEFB134, DIRAS3, DNASE2B, DPF1, DPRX, DRD2, DSG3, DTNBP1, EGR1, EGR3, ELAVL3, EPB42, ESYT2, EXOC1L,
EXOSC6, FA2H, FAM181B, FAM187B, FAM209A, FBXL12, FCHSD1, FLRT1, FPR3, FRMD1, FXYD2, GABRR2, GATA1, GBP6, GJA9, GJB1, GMPPB, GNAT1, GOLGA6L4, GOLGA8H, GOLGA8T, GPR68, GPR75, GPRIN3, GRIA2,
GSE1, GYPB, H1-4, H2BC13, H3-5, H4C12, HEXD, HIVEP1, HMGCL, HPD, HPX, HTR6, ICAM2, IGIP, IL12A, IL1R2, IL21R, IMMP2L, INHBB, ITIH6, ITPR2, JOSD2, JRKL, KCNMB1, KIAA2012,
KIN, KLHL1, KLRK1, KRT12, KRT222, LGALS4, LHCGR, LIPH, LOC122455340, LONRF3, LRRC24, LRRN4, LTBP2, LY6G6C, LYL1, MAEL, MAML2, MCOLN3, MMRN2, MOGAT3, MPP4, MSH3, MSI2, MST1R, MTRR,
MUC6, MUSK, MYH2, MYL11, NAT16, NDRG3, NES, NFKB2, NHLRC1, NNMT, NOG, NPAP1, NPIPB15, NPIPB7, NPL, NR2E1, NR2F2, NRG2, NSMF, NT5DC4, OR10G4, OR13A1, OR1M1, OR2T8, OR6F1,
OR9H1, ORC5, PABPC1L2A, PCARE, PCDHB11, PCDHB2, PCDHB9, PCNX2, PDE6D, PDGFA, PDZRN4, PIGT, PIK3R6, PLA2G4D, PNMA6F, POP1, PPARA, PPEF2, PPP1R14D, PPP2R5B, PROB1, PRR20G, PRRT1B, PSD2, PTCD2,
RASL10A, RASSF8, RCVRN, RHBDL2, RHOT2, RIOK2, RNASE6, ROPN1B, RPE65, RS1, S100Z, SBK2, SCIN, SEC14L5, SERPIND1, SGCD, SGCG, SH2D1B, SIGLEC1, SIM2, SIX6, SLC10A4, SLC26A8, SLC46A3, SLC47A2,
SLC6A7, SMYD3, SNRPC, SP7, SPEGNB, SPMAP1, SPMIP7, SPNS2, STING1, SYCP2, TBC1D32, TBX22, TCAF2, TCL1A, TEX101, TEX46, THRSP, TIMP1, TLR1, TM4SF20, TMEM102, TMEM139, TMEM150C, TMEM255A, TMEM44,
TMEM45B, TNFRSF13B, TNFRSF4, TPSD1, TRPC5, TTLL8, TWIST1, TYW1B, UGT1A10, ULBP1, UNC93A, UQCC2, UST, UTS2, WASHC2C, WFDC8, WNT16, XPR1, YDJC, ZAN, ZFTRAF1, ZNF292, ZNF354B, ZNF366, ZNF804A,
ZSWIM9

Silenced gene: SF3B4
